Set: CRCGN010_HEPG2_24H:O02
Species: Homo sapiens
Database: Harmonizome dataset Carcinogenome Chemical Perturbation Carcinogenicity Signatures
Description: geldanamycin 10.0 um perturbation at 24 h in HEPG2 (Carcinogenome)
Set type: small molecule perturbation
Association: gene-small molecule perturbation associations by differential expression of gene following small molecule perturbation
Measurement: gene expression by L1000 assay

Increased expression (1000):
P4HA2, UBE2L6, TIMP2, DUSP14, CDK7, MSRA, ABL1, CTSL, H2BC21, MEST, TNIP1, HSPB1, ANO10, FBXO7, FRS2, LCN2, PDLIM1, HSPA1A, BNIP3L, BPHL, DNM1L, H2BC12, ATP11B, HLA-DMA, UBQLN2,
LOC124907782, FAM20B, PRKCD, FOXO4, GNAI1, MYO10, ABHD4, CGRRF1, PTK2, SACM1L, LOC122526780, BLCAP, GHR, P4HTM, USP7, HMG20B, TESK1, PAK4, ASB7, BAG3, SHB, IFNAR1, VAV3, TMEM109, MKRN1,
CYTH1, NR1H2, SLC27A3, EZH2, LSR, TP53BP2, LGMN, YPEL5, SPAG7, SRC, HERC6, NDEL1, BIRC2, CDPF1, PLA2G15, PTMS, CTSD, TRAPPC6A, PPM1A, PPP1R13B, MYLK, GADD45G, HMGCR, CHERP, PTPN6,
ATP2C1, UBE2L3, NUCB2, EED, GPATCH8, BEST2, H1-5, NOTCH1, TNRC6B, TERF2IP, GNB5, FBXO11, RGPD1, NCOA3, SYNGR3, SNX7, PARP1, EVL, CEBPZ, IGF2R, USP3, VGLL4, UGDH, KHDRBS2, MICAL3,
NCK1, TCEA2, TMEM127, ZNF362, HMGCS1, MGST3, PPP2R5E, VPS37C, GFOD1, FOXB1, EGF, INSL5, MLEC, ZNF394, TM9SF3, TWF2, MYLIP, PHAF1, FASTKD5, PRKRIP1, RRAGA, GRWD1, ZDHHC7, H2BC14, MYEF2,
ZNF16, PPP2R5A, TGFB3, WDR48, RTF2, FUT1, SCAI, SUCO, CASC3, MBTPS1, CCNA1, TAPBP, EPN3, MACO1, MFSD6, TMCO1, TFDP3, ETV3, HBP1, C2CD2, NPDC1, POLR1D, WASL, ZNF74, TPD52L2,
FZD1, STYK1, CIRSR, CTNND1, PRDX5, GMPR, ST8SIA2, TLR3, ADAMTS8, DSTYK, SLC35A1, TIMM22, USP6NL, FOXJ3, CAPN9, SEC14L4, CREG1, IGHMBP2, KAT6A, SPSB3, MCHR1, RGS10, MBTD1, SGCB, BSG,
KAT6B, FOXJ2, LGALS9C, ATG16L1, BCL2L11, SYPL1, SSTR2, BRSK2, SETD2, RALB, ATP1B1, SYF2, DYNC1LI2, ZNF345, PRMT8, MAP3K13, KCNA4, PIK3CA, PAQR5, CLDN8, SARAF, BCL7B, F11R, ATG14, DDR1,
PKIG, FZD2, TRAM2, TMEM50A, ASIC2, H1-3, SLC8A2, UFD1, CA4, SPRYD7, GOLGA6B, ORC4, HDAC5, EFCAB14, FOXL1, TUFT1, SIX3, PTPRF, CWH43, KRT9, RAB4A, WDR47, PCGF1, TXNL4B, ATP6V1D,
ZNF248, PSEN2, TFAP2A, ZNF585B, UQCRC2, PSMD9, ARL4C, RAB11FIP1, OGA, TENT4A, GTPBP8, MYO5A, LBR, TAPT1, TEX10, KTN1, SLC17A4, TEF, ZBTB7C, H2AC19, NFE2L1, NTN1, OBP2B, ADI1, ZCCHC2,
PLA2G2F, H1-4, IP6K2, PPARD, CUL2, AP3M2, UVRAG, SEMA6C, CYTH2, RGPD2, RCE1, RALGDS, ZNF749, DCAF6, TMEM212, TBC1D17, MAP7, DOK2, ZKSCAN4, MYO1D, TBR1, AFF3, FEZF2, CDK17, JPH2,
MTCH1, GPC1, PHACTR2, CABP5, CSDC2, BBX, VPS11, GOLGA8F, HABP2, CMTR1, TRHDE, TMEM132A, SNIP1, SMARCD2, HDAC2, GPR137B, PGM1, ZBTB39, MYH9, MAGEH1, DHX8, IFT22, GDPD5, NDUFA5, NKX2-8,
PYGO1, FGD1, PHLPP1, HAPSTR1, CASS4, MPPED2, TBX10, ATP6V0C, TLX3, DCTN3, PRRG4, PKN1, RGS20, LAPTM4A, GSE1, STIM1, NLK, P2RX2, RNF11, TM9SF2, PHC3, FNBP1, ZMYM5, OSER1, TRIM62,
ANKRD11, CD59, HCRTR1, EXPH5, CD48, GLUL, KLHL24, PLEKHO1, ATXN7, VEZT, KLRB1, PRKAG2, BAD, KLHDC10, CYP2A13, GLYAT, PKD2L2, MTRF1L, GRIN2A, PGM5, RANBP10, KDELR1, B3GALT5, MS4A12, SPTLC2,
GNRH1, CCNG1, GOLT1B, POU2F1, POU6F2, ISCA1, CNGA1, METTL16, YME1L1, FBXW11, CYSLTR1, COTL1, GPR161, PNRC1, LRPAP1, CNOT8, OSBP, SNX3, XPO7, CYB5R3, MAPKAPK2, CACNA2D1, TBCC, ALAS1, TEAD3,
VN1R1, PRDM8, ALOX12B, PCBD1, ATXN2L, IBSP, SNTG2, THSD4, GPR173, AMELY, IRX4, HYAL4, RMC1, CD46, IL26, MED21, HRK, HOXA2, HDGFL3, KCNB2, SERTAD2, STX17, MAPK1, DIO2, TREM2,
CAMK2N1, NLGN3, MRPS2, IFRD1, DNAJC15, DLL3, SPTLC3, GUCA2B, PTK7, CABP1, UBN1, ZNF263, ARMCX4, PDK2, TRIM38, ABI1, DCC, OXCT1, TNNT1, PDE11A, AMBN, HUNK, GABRG3, H2BC4, PYY,
BNIP3, LDAF1, LZTFL1, ABT1, SNRK, AHDC1, HIVEP1, CDC14A, FLT4, TIMM50, P2RY10, RBFOX2, RAB27B, CAMSAP1, KCNS1, KCNB1, KCNK3, FOXD2, EPB41L4A, ERP44, RTN2, COL4A1, CNGB3, GEMIN7, GABRA3,
GZMM, ZNF675, GREB1, RNF115, KCNK1, FBXL2, TRIM11, FRMPD4, DNAJC28, PI3, MCOLN1, DENND2B, TNFSF18, AKAP5, ZAP70, POU4F3, IST1, NXN, SPOCK3, MED25, MAP4, MOSPD3, CCNK, RALA, GNGT1,
ZNHIT1, FGF12, WNT7B, CLPTM1, ZNF549, MAMLD1, ZNF768, ALOXE3, CRKL, GPR63, NPRL3, TNFRSF11A, SKP1, TRAF6, TEX264, ZNF254, HSPB6, KLHL22, COX4I1, DMTN, KIAA0408, LRRC31, CYLD, PSG2, GTF3C4,
XCL1, NUCB1, WDR33, DMPK, GABRA1, SACK1E, BBC3, RNF19A, PSORS1C2, IFNA6, CHAC1, CD6, ST7L, STAT5B, BCL9, AKAP13, KDM5A, ZNF212, NBAS, WHRN, LUZP1, PBXIP1, FN3K, RERE, MAP3K2,
KDELR2, FIG4, GID8, NFKBIL1, CD177, CABP2, GDF2, COG7, ARF1, RANBP2, UCP1, PRP4K, WNT1, PRKN, CACNB3, ULK1, H2BC6, C2CD2L, H2BC9, DOC2A, PPM1B, FPR3, RSAD2, MMP9, GABRA5,
ZMYM2, CCNF, GPR18, JAM3, MLNR, AKAP8L, HEXIM1, ECHDC2, TULP1, KIFC3, IGFBP5, COQ8B, UBXN6, TCHH, RXFP3, IL17F, PLEKHH3, HTR2A, PRL, RAB40A, WDR82, PPP4R3B, LPAR6, QRICH1, TBC1D15,
KDM6B, ADCYAP1R1, RAB3IL1, LYRM9, UNC13A, CAMLG, AKAP9, NIBAN1, PRKAB2, KLF10, HSP90AB1, S100A7, CNTLN, BRF2, PERP, CEP97, ZFP36, GABRB2, CDC40, CCDC106, BCO1, RNF2, DAB2, KITLG, PCYOX1,
RTP4, MARK4, TRAK2, YARS2, GYPC, BTNL2, PIK3CB, CFHR5, COL4A2, DENND2A, ETV2, TFR2, HPCA, NIPAL3, SNCAIP, PPP1CB, GPR50, TCF25, CYP21A2, STIMATE, JUP, TBC1D22B, GFI1B, PPP2R3A, AP1G1,
RASSF8, MXD4, TRPC3, COX7A2L, RGCC, ATG5, H1-2, RAB3B, KCNA2, EXT1, ZNF440, RPL3L, ARRB1, ERO1B, GABARAPL1, MAP3K14, SESN1, NEUROG1, STK10, GPR85, C5AR2, ZNF132, FOXE3, RNF114, CTSF,
LINC02854, GABARAPL2, HCRT, FAM110D, LITAF, MINK1, MITF, CTDSP2, CACNG1, JADE2, FOXD3, SLC35F5, CAMKV, PLCH1, CSF1R, GOLGA6L9, TOMM40, IMPG2, ZNF571, TAF11, TLK2, SGCG, BCAM, DNAJB9, HOXC8,
CCKAR, SLC2A11, TAS2R10, GPR143, DAPK1, ZSCAN2, TJP1, CFLAR, RNF39, MAGIX, KLK14, SSBP3, HMHB1, DHX40, BMP10, PSG7, TAF13, CDC42EP3, MYCN, ACSM3, H2BC3, TRPM6, TWSG1, MED15, GLRA1,
DGKB, ZNF12, TBX6, ANKS1B, RFX3, AFDN, HHLA2, ROS1, THUMPD1, COMMD9, CRX, GNA11, RAB3GAP1, UCP3, RIPK1, FCMR, SRD5A3, SIM1, PHF1, APOBEC3G, SLC12A5, RYBP, KLHDC3, AQP8, IL36RN,
MORC3, GPR25, RFNG, HPRT1, TXNIP, DDB1, IL1B, NUP58, PLEKHF2, H1-1, ANO2, SNPH, BMP3, BSN, STMN3, NFATC3, SYNJ2BP, TRPM1, PITX3, RMND5A, DCAF13, KLF8, NNAT, TBX5, PSMB8,
CD160, EYA3, VAMP3, DYRK1A, KLHL26, PLEKHA1, TAS2R7, PI4KB, UBE2H, CLDN14, RHOA, SHROOM2, ZNF350, YES1, RRS1, MAPKBP1, ZNF154, USH2A, TIE1, RNF125, KLK11, KIAA0513, FBXL7, FABP2, IER5,
LMBR1L, TLE5, ADRB1, C1QA, GORASP2, LRRC8E, RAI14, ARHGAP35, BTN3A1, HLA-E, TMLHE, MAP1LC3B, PELP1, KCNH1, GCC1, LARGE1, MMAB, P3H2, GJD3, NRXN3, FAM8A1, PPP4R3A, CD63, SYN3, AUP1,
SLC22A11, IL2, PCDH7, LBX1, NTAN1, SREBF2, MMP13, KALRN, CFAP43, WNT6, PDZK1IP1, EEIG1, LEMD3, B3GNT2, ING4, NUMA1, PHKG1, ILRUN, ASXL3, ACKR2, ANP32D, P4HA1, H2BC5, CDSN, CCDC121,
OR2J3, CEMP1, ZBTB3, PTPN21, TXNRD2, B3GALT1, VCPKMT, ACTL6B, CBX7, GHRH, ABCC8, ATXN3L, ATP6V0A1, TMSB15C, PTDSS2, NR3C1, RIPK4, CORT, SNAP29, PSG5, OSBPL1A, RAI2, DAG1, CCNT2, PPP1R15A,
MNX1, SMIM8, GPATCH3, KDM5B, NISCH, LCN1, MTSS1, SLAMF8, SUN2, ZNF460, SLC9A2, TSPAN3, LRP12, CYTH3, PLEKHG3, CASZ1, MTSS2, TGFB1, PHF24, NPRL2, CCDC144A, FXYD3, IMPG1, CDK3, SENP7,
KCNG1, DDHD2, RANBP9, SOX14, SLC45A2, NUDT13, NUAK2, UBE2B, TESPA1, NSDHL, HINFP, DOCK3, CADM4, TACR1, ARIH1, WNT3, ADH1A, TICAM1, SYNPO, TTC9, PAGE4, ELOVL4, VHL, ZNF136, LYPD3,
ZNF292, SMURF1, BTN2A2, HOXB3, CAMK1D, IL3, LRIT1, APOBR, SLC15A3, RAG2, ADCY2, RABL3, PLPP6, EGFL8, PAFAH1B1, ZNF184, CAV1, STBD1, HOXB2, TMEM158, H2BC17, SP8, BDKRB1, GM2A, H2AC7,
PLEKHM2, SERPING1, HIC1, TRIM56, ARL4D, SCARB1, PLEKHO2, SGSM3, GSC2, SLC75A1, MYCL, CRY2, SCN2B, NOX3, UBR2, EXO5, GPATCH2L, SST, ZKSCAN2, MICAL2, ARPP19, GPR32, PACS1, POU1F1, RTN4,
IFT74, HAGH, TRIM49B, HSPB3, AHNAK, EZR, RTL10, KRT6A, EPB41, ZSCAN26, NEUROG2, ATL2, GPR162, TPPP, GPRC5B, RNF8, CYFIP1, RNF10, TEP1, NELL2, PRKG2, ZNF529, MXI1, CNGB1, MEAK7,
INHA, DSE, PI4KA, YIPF3, EMC10, CHIT1, KRTAP9-9, MAGI1, CALCOCO1, IL21R, CRBN, TRMT2B, HTR5A, EMC3, H2AC11, DLGAP1, CDC34, NXPE4, FTH1, OPRK1, SLC35F2, COBLL1, ARL6IP5, OS9, CTRC

Decreased expression (584):
GALE, ETFB, STUB1, PPP2R3C, C2CD5, TIMM9, CNDP2, ZDHHC6, MRPS16, SLC2A6, UBE3C, TUBB6, CDC20, RUVBL1, ARID5B, ABCB6, DPH2, PSMG1, DUSP6, MELK, CDK4, HMGA2, PLS1, IER3, MRPL12,
GLOD4, TRIB1, PSRC1, PCK2, POLR2I, SCAND1, CHMP4B, ENOPH1, LSM6, TLR4, DSG2, ANKRD10, DDB2, ELAC2, INTS3, PIK3R4, HEATR1, TLCD3A, PYCR1, CHEK1, SUV39H1, SKIC2, CETN3, ASCC3, AMDHD2,
AGL, TSPAN4, MYBL2, KIF14, TCFL5, MYC, TCTN1, ADO, TCERG1, SLC5A6, TXLNA, SLC25A13, DECR1, ITGAE, CDK1, CCNB1, CD320, CCNA2, NFKBIA, AURKB, STX4, NUP85, RPIA, STAMBP, ISOC1,
IFRD2, UBE2A, PLEKHJ1, RSU1, ASF1B, POLE2, ARFIP2, FAM216A, KHDC4, IARS2, PAFAH1B3, ACOD1, AKAP8, COG4, NLRP2B, TOP2A, HAT1, MAT2A, EBNA1BP2, TRIP13, IDE, ALG6, SOAT2, RFC5, RMDN1,
WDR77, MTG1, GLRX, HIF1A, MCM10, GNPDA1, RAP1GAP, RMI1, CEP55, ICAM2, RRP12, ERO1A, LCMT2, PXMP2, RPA3, OXLD1, ARHGAP1, ICAM1, NIT1, ZPR1, CPNE3, SLC39A4, SLC50A1, FKBP3, NCAPG2,
STK25, CCDC90B, S100A13, RPP38, MUS81, CRYZ, PREB, MAPK13, SRRD, CDKN1B, EAPP, WDR12, TFDP1, CDC7, IPO4, EMC9, DHFR, MRPS7, NOC3L, ZNF593, CENPE, AXIN1, MYL9, CCDC86, ZMIZ1,
TIPIN, OIP5, XPNPEP1, FANCI, SNRNP40, AKR7A2, FABP5, SDHB, SERPINB1, UFM1, HADH, MRPL3, GAA, PCNA, SRMS, ATIC, PDCD11, BIRC5, ICAM3, AIMP2, GEMIN2, KEAP1, PMS1, NGRN, CUTC,
POLA1, EXOSC8, PYCR3, CPSF4, DCPH1, FPGS, GMPPB, GEMIN6, COMMD8, ABCE1, MPV17, UCHL5, POLD4, TSNAX, WDR43, RPRD1A, BCCIP, SHMT1, G3BP1, TOPBP1, DHX29, AKAP11, AGMAT, UROS, LMCD1,
ZBTB35, HACD1, SLC25A10, HOOK2, AARS1, CBX5, SLC35B1, RBKS, TIMM10, ORMDL2, ZW10, TOMM34, HNRNPA2B1, CEBPA, CERS1, RWDD2B, CDCA8, PECR, SRP54, PLIN3, CDC6, VCAN, SLC25A46, PMM2, MAK16,
ASPM, TFB1M, THTPA, DHRS4, TBC1D10C, FARSA, GSPT2, NUTF2, CDKN3, NDUFAF3, RFC4, TMX1, GCDH, COA4, DTYMK, VMP1, CEP170, FTSJ1, PCYT2, SEC23A, DCK, POLR3K, SLIRP, MSH5, STT3A,
NPC1, FIBP, SRSF6, PRKDC, POLA2, AK6, LACTB2, GSTM2, INTS6, SQSTM1, RPP25, CENPX, PRMT3, MTO1, PMVK, GTF3A, SPAG4, GTF2E1, GINS1, EDEM1, TTC4, SCCPDH, RBBP4, SLC25A2, CH25H,
KNTC1, LYPLA1, COA3, MCTS1, CRK, GCHFR, EIF6, ST6GALNAC2, SDR39U1, NUP42, ACOX1, NUDC, GMPPA, AP1AR, PLS3, CHMP6, POLR2L, PUS1, FOSL1, PDF, TRAPPC12, EXOSC4, BOP1, ASL, NIPSNAP1,
IBTK, MRTO4, GDF15, COQ4, SSUH2, TP53I3, LIF, RBM15B, PRR3, DDX56, CTDSP1, KIF15, NCLN, DAPL1, SMC4, NOLC1, DHRS2, IL13RA2, ZNF239, BAX, ASPSCR1, TDP1, PPIP5K2, PLAC8, PEPD,
BCS1L, WSB2, ENOSF1, EEF2KMT, COL9A3, GCLM, SLC16A6, CCNH, CTPS1, ATXN2, SNUPN, POLR1G, PLGRKT, NACC2, APEX2, HAUS7, GET1, FUT8, ATP6V0B, SUCLA2, UMPS, MRPS17, SRSF2, ACADM, GPN3,
SERPINE1, TUBG1, ACY1, MCM4, BLMH, PDSS1, SNAPC1, MAD2L1, EIF2S1, TRMT5, CIAPIN1, SPDL1, ZWILCH, ZDHHC24, PPCS, TBCCD1, PSME1, PRPF4, EIF2B1, OSBPL11, SPG11, NAP1L3, PFKP, MRPL58, BHLHE41,
ZWINT, GSTZ1, ENTR1, NANOS3, FOXK2, PAGR1, SLC2A8, SPATA20, DLGAP5, NAT9, DNA2, POP5, ALG5, YKT6, SLC20A1, OXA1L, BAZ1A, CBR1, UBR7, FN3KRP, ERH, LUM, UGGT2, WASHC3, RBM39,
MLH1, DNTTIP2, DERA, TERF2, NDUFC1, CEMIP, KIF4A, DMAC2L, TRIM9, EXOSC9, THYN1, TSPAN8, DYNLL1, RIOX2, CASP8AP2, ECH1, FKBP10, MEA1, RFC2, HMMR, RNF128, TSEN2, SPOUT1, TPGS1, GTPBP6,
RBBP8, DMBT1, KIF11, PCM1, PIGF, TMCC1, SEH1L, FEN1, AGA, PPP2R3B, PEX10, CD40LG, PDS5A, ACTA2, UAP1L1, CENPS-CORT, VILL, SAP30, NSMCE4A, LOC128966622, MCAM, POLR2G, GSTM3, GTF2H5, APPBP2,
ITPA, TIMM23, STMN4, GK, MSRB1, DFFA, LOC112694756, MXRA8, GPAA1, ABHD6, NME1, MRPL23, POLE, HYI, DUS1L, XPO1, TAF9, PDE6D, ECHDC1, FAM114A2, RXYLT1, MCM7, FTSJ3, MTARC1, CSTF3,
ENDOG, PTPRE, UQCRQ, SNF8, ZNF83, PIBF1, PFAS, NOC4L, KIFBP, RRP9, DPY19L1, MSTO1, GPX2, PGLS, GABPB1, PEX12, MGP, NINJ2, CISD1, LAGE3, ADAMTS9, SLC30A9, RBM47, CDK2, PLCXD1,
CCDC102B, ATAD2, TARS1, S100A11, LHFPL6, FASTKD3, BLTP2, RITA1, DENND10, DCXR, RPS27L, FOS, ADAMTS1, CIDEB, TTI1, DEFA6, HGH1, PLAAT3, TEDC2, SZT2, ZNF200, E2F5, SLC25A32, KRT19, SURF2,
NHP2, INTS13, MRPL30, SLC25A15, RPS6KC1, SULT1A2, PYROXD1, HEMK2, UCHL3, VARS1, PALB2, SRPX, BARD1, RIOX1, WDR3, TCTN3, SEC22B, MXRA5, EPRS1, TGDS, ARHGAP5, BORA, USP11, TPM1, SRSF1,
FBXL6, GNAS, CCNB2, F3, ANAPC10, EIF2B5, IL6, CCT6A, SMC6, SNRNP25, PRNP, MAB21L2, TGIF2, ASAH1, MTHFD1, PARP4, APOB, MOGAT2, TIMM17B, MTCH2, HKDC1, SSBP1, RAB33B, BOLA2B, IMPA1,
MRPL17, GTF2H1, U2SURP, CEMIP2, MRPS31, MRPL57, PCMT1, NUP37, DDX46
